Gene list: CPC012 A375 6H-trichostatin a-10.0
Species: Homo sapiens
Database: Enrichr library LINCS L1000 Chem Pert
Set type: genes differentially expressed after treatment with a drug or compound
Resource: https://clue.io/

Up-regulated or higher (233):
CD2BP2, DKK3, CYP11A1, KIF18A, FZD4, CD93, GADD45A, DMAC2, CMPK1, PNLIPRP2, IL16, IFI44L, ESRRA, COPS7B, CACNA1F, TLL2, PRKCQ, MXI1, MCOLN1, HMOX2, DSG2, EZH1, C6orf120, CCKBR, CORO1B,
CREBL2, MTF2, ARNT, ITPR2, COPS8, DYRK1A, THAP12, RARB, CRISP1, ELK1, BCL7B, TAF7L, CRH, ZNF432, TAF9B, CNOT3, KAZN, MELK, PAGR1, CREG1, CASQ2, CD1B, FUT1, PMP22, EDNRA,
C6orf62, KIR3DL1, AGPAT1, SDHAF3, ITPK1, BRIP1, PRY, LAP3, HBS1L, FBXL12, AURKA, NPY, DST, WDR59, KAT7, CACNA1D, GNB5, FAS, NAXD, CDKN1C, GNB1, FBXO24, KHDRBS3, PGM1, HFE,
BLTP2, JHY, H2AX, PMPCA, ARHGAP28, TADA3, INE1, ZNF512B, HSPA1L, BTF3P11, DUSP22, BZW1, RETREG2, DMTN, NRP2, CORO1A, CDC14B, XK, VCAM1, DNAH3, NUDT21, ABRAXAS2, DDX42, NPBWR2, EIF3A,
COL18A1, ADAMTS8, AQP4, ACADL, FHOD3, ANK2, KLHL35, FRMPD1, AOC1, CCNA2, ANKRA2, ITGB3, ACAT2, GLRB, EPS8, NR0B1, CCNA1, HSPA4, CD8B, CAT, DCLK1, CXCL3, FOXC2, GALR3, ASIP,
DPM2, ADGRL4, LDAH, COL1A1, MTERF3, CDKL3, IRS1, FBXO42, MARF1, STK10, IGHM, GNAQ, CA12, LOC220594, CAPN9, LIMCH1, EPHA3, TGFB2, DNMT3L, XIST, GTF2H3, TEDC2, ENPP1, APOE, DDX52,
EIF2D, NUDCD3, GHR, NR2F6, TRIM2, CHCHD7, ZSCAN32, C11orf71, IL17RC, C9ORF38, HLA-C, AGFG2, RASA1, SNX6, CDKN2A, PRCP, TMEM156, NFIB, ATP5MG, PROM1, PCDH1, ARHGAP29, ERBB3, CFH, PLS1,
CCND1, ITSN1, TGFBR2, BNIP3, AKAP1, AK2, KLF3, APBB2, UCP3, ARL4C, NSG2, NABP2, ZNF586, FGF7, CCDC144A, CXCL5, BATF, GOLGA1, AKR1C2, PTPRC, HSP90AA1, RRAGA, CHRDL1, ST3GAL6, POGLUT2,
AGRN, C10orf95, ADCK2, SOX11, STIMATE, EMG1, GNAI3, ANGEL2, ALAS1, PPP2R5D, MLLT11, NR0B2, STX1A, C3orf36, ATAD2, HERC6, APMAP, RREB1, ABCB4, IL1RN, CALCRL, TGOLN2, ETV2, MAPK9, RIPOR1,
EXOC7, ALAD, CDO1, BAP1, OAT, DNASE1L3, AKR1C3, FZD9

Down-regulated or lower (154):
AASDHPPT, ACTR2, ADAM12, ADAMTS12, ADH5, ADRA2A, ADRA2B, ADSL, AGK, AHR, AIMP2, AKT3, ALDH1L1, ALMS1, ALX3, ALX4, AMACR, AMD1, AP3D1, ARHGAP25, ARHGAP33, ARHGAP44, ARHGEF12, ARID5B, ARL1,
ARL3, ATP4B, ATP6V0E1, ATP9A, ATRAID, AUH, B3GALT1, BBIP1, BHLHE40, BNIP3L, C2, CACNG2, CALB2, CALML3, CAMSAP1, CASP6, CBS, CBX3, CCHCR1, CCN2, CCNG1, CD207, CDC14A, CDK5RAP3, CDV3,
CDX1, CISD1, CLEC7A, CLIC3, CMAHP, COA1, COG2, CPSF7, CRHR2, CSPG5, CTRL, CYB561, CYP1A1, CYP2A7P1, CYTH2, DAXX, DCLK2, DDX3X, DEFB1, DMAC2L, DNAI2, DPY19L2P2, DYRK1B, EIF1AX, EIF4A1,
EIF5A, EPHA3, EPHB1, EPO, ERAP1, EXOSC4, FAM149B1, FBN1, FBXO28, FDFT1, FERMT2, FGA, FGFR3, FHL2, FKBP4, FPGT, FTSJ1, GAA, GABRR2, GAPDH, GDI2, GPATCH1, GPHN, GPR137, GRIN1,
H2AC8, H3C8, HAO1, HBB, HFE, HIP1R, HLA-DMA, HMG20B, HNRNPA3P1, HRC, HRH3, HS3ST1, HSF1, HSP90AB1, HSPB1, IFNA14, IL1A, IL4R, JMJD6, JPT2, KCND3, KCNK15, KNG1, LINC01565, LYRM1,
METRN, MSH6, NIPSNAP1, NMT1, NOC2L, NOSIP, NUP42, NUS1P3, NUSAP1, PCM1, PRR15L, PTPN1, PTPRJ, RAC2, RFX5, RPAP1, RPN1, RUVBL1, SESN1, SH3BP5, STAT5B, TEX264, TMCO1, TNPO2, TP53BP1,
UBE2L6, UBE3C, VPS72, ZNF395
